Set: 7d TC
Species: Rattus norvegicus
Database: Enrichr library TG GATES 2020
Set type: genes differentially expressed in rat or human cells and tissues after a compound
Resource: https://toxico.nibiohn.go.jp/english/

Genes (50):
Acat2 Acss2 Akr1c12 Akr7a3 Anp32a Apoa4 Avpr1a Ccdc25 Ccna2 Ccnb1 Ccnb2 Cdc20 Cdkn3 Chmp1b Cks2 Cyp51 Dusp6 Ect2 Gpcpd1 Icam1 Idi1 Ier2 Itga6 Kif20a Cdk1
Ly6e Mki67 Msra Ncald Nedd9 Nfia Ociad2 Pclaf Pla2g12a Pnn Ppp1r14a Rhof Ripk4 Scd Slc16a12 Slc1a2 Spc25 Stk4 Tcf19 Tfrc Tmt1b Top2a Tppp Tusc3 Ube2c
